methapyrilene-3205
Homo sapiens, Harmonizome dataset CMAP Signatures of Differentially Expressed Genes for Small Molecules

Set type: small molecule perturbation
Association: gene-small molecule associations by differential expression of gene following small molecule perturbation
Measurement: gene expression by microarray

Increased expression (98):
EXPH5, GLRX3, TRAF3IP3, TLN1, SLC6A6, RBM26, TMEM158, ARHGEF12, GYG2, ZBTB7A, KIF1C, TRBC1, CLIP2, MAP2K5, GLDC, LIMK1, CCNO, ARSD, NKX3-2, ZHX3, ING4, LAMB4, BCAM, CABIN1, PARVA,
DOK4, GALNT3, TM4SF1, DUSP9, CCL19, ALDOB, BAG4, CHST2, STATH, NR6A1, COMT, ZNF224, KIF26B, TMEM40, AFDN, COL6A1, IGHG1, ADGRE3, AHCYL1, IL1RN, LHX1, PLAAT4, PBXIP1, CARD10, ATP10B,
STEAP4, SUN1, MYOZ3, DVL3, SLC35G2, MYB, INPP4A, VAC14, MYBPC3, GUCY1A2, ABCB6, CD40, SYNJ2, ADRB1, OAS1, PAPOLA, CHRNA6, RPL35A, OGDHL, FAXDC2, RUNX1, LOC157562, SFTPB, FAM30A, ZFP36L1,
PLLP, FHOD1, ELSPBP1, ADAM7, HOXA3, BMP1, ORAI2, ADAM12, RHOBTB2, NDRG2, FBXW4P1, ZFP64, NFATC1, L3MBTL1, EFR3B, EDA, CBFA2T2, GPR75, ADGRL3, CD93, SETD1B, ERG, CPLANE2

Decreased expression (98):
- RAC3 (Rac family small GTPase 3)
- H4C4 (H4 clustered histone 4)
- LYZ (lysozyme)
- EMSY (EMSY transcriptional repressor, BRCA2 interacting)
- TXLNG (taxilin gamma)
- GPC3 (glypican 3)
- NUS1P3 (NUS1 pseudogene 3)
- ZNF205 (zinc finger protein 205)
- BCL9 (BCL9 transcription coactivator)
- REEP4 (receptor accessory protein 4)
- HSD17B14 (hydroxysteroid 17-beta dehydrogenase 14)
- ZNF365 (zinc finger protein 365)
- MDM4 (MDM4 regulator of p53)
- KITLG (KIT ligand)
- ZNF770 (zinc finger protein 770)
- PGGT1B (protein geranylgeranyltransferase type I subunit beta)
- RCAN3 (regulator of calcineurin 3)
- ACADSB (acyl-CoA dehydrogenase short/branched chain)
- GABRA2 (gamma-aminobutyric acid type A receptor subunit alpha2)
- GAMT (guanidinoacetate N-methyltransferase)
- STEEP1 (STING1 ER exit protein 1)
- STBD1 (starch binding domain 1)
- SRD5A3 (steroid 5 alpha-reductase 3)
- GPALPP1 (GPALPP motifs containing 1)
- KLK5 (kallikrein related peptidase 5)
- INCENP (inner centromere protein)
- CST6 (cystatin E/M)
- H2AC17 (H2A clustered histone 17)
- JHY (junctional cadherin complex regulator)
- CIDEC (cell death inducing DFFA like effector c)
- H2BC14 (H2B clustered histone 14)
- RIGI (RNA sensor RIG-I)
- APOD (apolipoprotein D)
- ZNF480 (zinc finger protein 480)
- TNFRSF11A (TNF receptor superfamily member 11a)
- SEMA4A (semaphorin 4A)
- NEK11 (NIMA related kinase 11)
- ABHD17B (abhydrolase domain containing 17B, depalmitoylase)
- KIZ (kizuna centrosomal protein)
- LZTS3 (leucine zipper tumor suppressor family member 3)
- MTNAP1 (mitochondrial nucleoid associated protein 1)
- C22orf46P (chromosome 22 open reading frame 46, pseudogene)
- H2AC13 (H2A clustered histone 13)
- MUC3A (mucin 3A, cell surface associated)
- AMT (aminomethyltransferase)
- GBP2 (guanylate binding protein 2)
- DPY19L1P1 (DPY19L1 pseudogene 1)
- SPRYD7 (SPRY domain containing 7)
- GTF2A1 (general transcription factor IIA subunit 1)
- GNA13 (G protein subunit alpha 13)
- ANKRD2 (ankyrin repeat domain 2)
- NHEJ1 (non-homologous end joining factor 1)
- H1-2 (H1.2 linker histone, cluster member)
- HOXC5 (homeobox C5)
- BCL11B (BCL11 transcription factor B)
- CHKB (choline kinase beta)
- DAGLA (diacylglycerol lipase alpha)
- CCDC186 (coiled-coil domain containing 186)
- TUT1 (terminal uridylyl transferase 1, U6 snRNA-specific)
- FRS2 (fibroblast growth factor receptor substrate 2)
- ANKFY1 (ankyrin repeat and FYVE domain containing 1)
- FBXO31 (F-box protein 31)
- AMPD2 (adenosine monophosphate deaminase 2)
- ATAD5 (ATPase family AAA domain containing 5)
- BTD (biotinidase)
- SLC12A8 (solute carrier family 12 member 8)
- ZNF34 (zinc finger protein 34)
- RPL13P5 (ribosomal protein L13 pseudogene 5)
- RGS20 (regulator of G protein signaling 20)
- TNFSF9 (TNF superfamily member 9)
- NPM3 (nucleophosmin/nucleoplasmin 3)
- MTA2 (metastasis associated 1 family member 2)
- H3C8 (H3 clustered histone 8)
- SAMD9 (sterile alpha motif domain containing 9)
- C1orf159 (chromosome 1 open reading frame 159)
- IL15RA (interleukin 15 receptor subunit alpha)
- ARSB (arylsulfatase B)
- NPL (N-acetylneuraminate pyruvate lyase)
- MTSS2 (MTSS I-BAR domain containing 2)
- KCTD20 (potassium channel tetramerization domain containing 20)
- EFNA3 (ephrin A3)
- LDHB (lactate dehydrogenase B)
- CDON (cell adhesion associated, oncogene regulated)
- PRR7 (proline rich 7, synaptic)
- HSD17B1 (hydroxysteroid 17-beta dehydrogenase 1)
- RASSF8 (Ras association domain family member 8)
- SCYL2 (SCY1 like pseudokinase 2)
- NLRX1 (NLR family member X1)
- KLF3 (KLF transcription factor 3)
- RAB23 (RAB23, member RAS oncogene family)
- CMKLR2 (chemerin chemokine-like receptor 2)
- FKBP10 (FKBP prolyl isomerase 10)
- ENTPD7 (ectonucleoside triphosphate diphosphohydrolase 7)
- C1orf56 (chromosome 1 open reading frame 56)
- CA5BP1 (carbonic anhydrase 5B pseudogene 1)
- FOSL1 (FOS like 1, AP-1 transcription factor subunit)
- GTF2I (general transcription factor IIi)
- PODNL1 (podocan like 1)
